Organism: Homo sapiens
Source: Harmonizome dataset Tahoe Therapeutics Tahoe 100M Perturbation Atlas
Set type: drug perturbation
Association: gene-drug perturbation associations by differential expression of gene following drug perturbation
Measurement: gene expression by RNA-seq

Increased expression (100):
GAPDH PTMA B3GALT1 FLNB POTEF ENO2 RPL26 SRRM2 CCND1 DUSP4 PKM PDE4B RBMS3 RPL37A EEF2 GSE1 GLI2 EGFR NPAS2 RPS3 SHC1 PYGB PHLDA1 GBE1 PFN1
PTMS RPL11 RPS12 S100A9 S100A4 MT2A RPS8 HSPB1 RPS2 RPL36 RACK1 BMP10 ATF4 EEF1A1 RPLP2 SMIM44 EBNA1BP2 RPL5 LENG8 CSF1 S100A10 RPS21 IMMP2L EFNA5 TXNRD1
AMOTL2 RPS13 NACA TMSB10 ARL4C GLI3 CITED2 AKAP12 SET RPL7A RPL28 RPS24 RPL17-C18orf32 HDGF RPS17 RPS29 KMT2D PRSS23 GALNT5 PPDPF RPL23 SOX9 PRDX2 PABPN1 RPL32
TACC2 RPL37 LOXL3 RPL18 RPL27 PTPRF MAP3K14 FHAD1 RPL12 CAMK1D KDELR1 CTDSP2 RPL21 ZMIZ1 ATN1 NCOR2 GALNT10 RPL8 PIWIL1 TBC1D9B TSC22D1 ITSN1 MYO5A S100A11 CTIF

Decreased expression (100):
HSPA5, HSP90B1, ERO1A, SSBP2, ZNF292, QKI, NAMPT, EML4, RBM39, ITGB1, ZFAND3, KDM3A, TFG, TMSB4X, CAMTA1, CDC73, UBR5, EIF4A2, KMT2E, MKLN1, WAC, RAB1A, HNRNPU, TRA2A, ECT2,
HNRNPA2B1, PPP2R2A, USP9X, RBPJ, UBA6, GOLGA4, ELOVL5, RLF, PTBP2, SPAG9, FBXO11, MINDY2, PHIP, NFAT5, MON2, HELZ, ABI1, ADAM10, MAP3K2, ARID4B, KMT2C, EVI5, NCKAP1, MDM2, COG5,
FXR1, CANX, PUM2, SF3B1, PDIA6, PDGFC, RHEB, UBE2D3, ZEB1, HDLBP, MIS18BP1, GARS1, CNOT1, TBL1XR1, SENP6, TNRC6B, BRWD1, LCORL, ADAM9, PIAS1, DYRK1A, AHNAK, CTNNB1, LDHA, RTN4,
WSB1, MAP4K5, PPP4R2, ARFGEF2, AP3B1, ZNF644, ANKRD10, NCOR1, FNDC3B, IARS1, PJA2, RYBP, ARID1B, SYNCRIP, USP3, NUP58, PTK2, PNISR, PUM1, YME1L1, TOP2B, CPED1, SCD, CNOT2, BTAF1

Gene set: Dexmedetomidine_SNU-1
Dexmedetomidine perturbation in SNU-1 cell line (Tahoe Therapeutics)
